Organism: Mus musculus
Source: Enrichr library Gene Perturbations from GEO
Set type: genes differentially expressed after knockdown, knockout, mutation or overexpression of the named gene
Resource: http://www.ncbi.nlm.nih.gov/geo/

Up-regulated or higher (388):
2610042L04Rik, Aars1, Abce1, Acta1, Acta2, Actc1, Actg1, Actg2, Actr10, ADSS, Ahcyl1, Akap12, Akr1a1, Alas1, Amd2, Anapc11, Anp32b, Anxa1, Anxa2, Anxa3, Anxa5, Ap2m1, Aplp2, Aprt, Arf1,
Arhgdia, Arhgdib, Arl2bp, Arpc1b, Arpc2, Arpc3, Ass1, Atp1a1, Atp1b3, Atp5c1-ps, Atp5f1a, Atp5po, Atp6v0b, Atp6v0c, Atp6v0d1, Atp6v0e2, Atp6v1a, Atp6v1b2, Atp6v1d, Atp6v1g1, Atxn10, B2m, Bak1, Basp1, Bex1,
Bex4, Bhlhe40, Bsg, Ca2, Calm1, Calm2, Calu, Capns1, Cavin1, Cbfb, Ccn2, Cd164, Cd9, Cdc16, Cdk1, Cdk2ap1, Cebpb, Cfl1, Chchd3, Chd4, Chmp4b, Cited2, Ckb, Cldn4, Cldn6,
Clic4, Cnn1, Cnot1, Cog6, Col4a1, Col4a2, Colgalt1, Copb2, Copz1, Coro1c, Cox5b, Cox6c, Cpe, Crabp2, Crct1, Cs, Csde1, Csnk1a1, Csrp1, Cstb, Ctnna1, Ctsa, Ctsb, Ctsd, Ctsl,
Cyb5r3, Cyba, Cystm1, D1Ertd259e, Dbi, Ddx19a, Ddx3x, Dnaja3, Dnajb6, Dnmt3a, Dpf2, Dppa2, Dsp, Dusp2, Dusp9, Dynll1, Efna3, Egr1, Egr2, Ei24, Eif1, Eif2s3x, Eif3b, Eif3c, Eif3d,
Eif3m, Eif4a1, Eif4a2, Eif4a3, Elovl5, Emp1, Erh, Esd, Etf1, Ezr, F3, Fabp3, Fads1, Fam120a, Fasn, Fcf1, Fdft1, Foxl1, Fscn1, Fth1, Fxr1, G3bp2, Gabarap, Gabarapl1, Get3,
Gltp, Glud1, Gm11847, GM20253, Gm3724, Gm5643, Gm6570, Gm7334, Gnai2, Gng5, Golga7, Gpi1, Gpx1, Grn, Gsk3a, Gspt1, Gtf2e2, Gtpbp4, H2az1, H3f3a, H3f3b, Hbegf, Hcfc1r1, Hdgf, Hdlbp,
Hgs, Hif1a, Hmgcs1, Hnrnpa2b1, Hnrnpdl, Hnrnpl, Hspa5, Hspa8, Hspd1, Hspe1, Hspg2, Hsph1, Htra1, Htt, Id2, Idi1, Ier3, Ifi30, Igf2, Igf2bp1, Igfbp2, Igfbp6, Inhba, Isg15, Itgb1,
Itpk1, Jade1, Junb, Jund, Kif22, Kmt5c, Kpna2, Krt17, Laptm4a, Ldha, Lgals1, Litaf, Llgl1, LOC100048884, LOC100503116, Ly6c1, Lypla2, M6pr-ps, Maged1, Mapk14, Mapk6, Mcrip1, Mdh2, Mdm2, Mfge8,
Midn, Morf4l1, Mpc2, Mt3, Psap, Myh9, Myo10, Naca, Nae1, Nap1l1, Drg1, Ndufs2, Nes, Nfyb, Nisch, Noct, Nono, Nppb, Nr2f6, Nrap, Ogdh, Ogfr, Pawr, Pcbp1, Pcbp2,
Pdgfa, Pdk3, Perp, Pgk1, Phb2, Pip5k1a, Pla2g7, Plaur, Pld3, Plin2, Plk2, Plp2, Pmel, Pnp, Polr2g, Pou5f1, Ppif, Ppp1cb, Ppp1cc, Ppp1r18, Ppp2r1a, Ppp2r5a, Ppp4c, Prkar1a, Prnp,
Psma6, Psmb2, Psmb5, Psmc6, Psmd11, Psmd3, Psmd7, Psme4, Ptges3, Ptma, Ptms, Ptp4a1, Rab8a, Rac1, Ran, Ranbp1, Rars1, Rbbp4, Rbbp7, Rbm17, Rbm8a, Rdx, Retreg1, Retreg2, Rhob,
Rnasek, Rnf149, Rnf181, Rnf26, Rnf4, Rpa1, Rpl3, Rpl7, S100a6, Sat1, Scd1, Scd2, Scpep1, Sct, Sdhd, Septin9, Sfn, Sgip1, Sgk1, Sgpl1, Spp1, Slc12a2, Slc20a1, Slc25a1, Slc25a17,
Slc25a39, Slc25a4, Slc30a3, Slc4a7, Smpd1, Snrpe, Sox2, Sp3, Sparc, Sprr2j-ps, Sqle, Sqstm1, Srp14, Ss18, Ssr2, Ssrp1, Sun2, Surf4, Taf10, Tagln, Tapbp, Tbrg1, Tceal9, Me1, Timm17a,
Timp1, Tmem37, Tnnc1, Tnpo2, Tob1, Top1, Tpi1, Tram1, Trap1a, Tuba3b, Tuft1, Txnrd1, U2af1, U2af2, Ubc, Ube2n, Ube2s, Ubl3, Uchl1, Unc119b, Uqcrb, Uqcrc1, Usf1, Utp4, Vamp8,
Vasp, Vbp1, Vcl, Vcp, Vps35, Wbp1, Ybx3, Ywhab, Ywhaq, Ywhaz, Zfp207, Zfp706, Zmiz2

Down-regulated or lower (212):
5730408K05Rik, Abcf1, Adh1, Adh5, Apoe, Ash2l, Atox1, Atp5if1, Atp5mj, Atp5mk, Banf1, Bax, Bdnf, Bmp7, Cars1, Cd24a, Cdc123, Cdc20, Cdkn1c, Chchd10, Chrac1, Cisd1, Ckap2, Cks1b, Clmb,
Cnpy2, Coa3, Cops3, Cox7b, Cox7c, Cpne3, Csrp2, Dcaf13, Ddah2, Ddit4, Dmtn, Dmwd, Dnajc8, Dscaml1, Dtymk, Eed, Eef1a1, Eef1b2, Eef2, Egfl8, Erdr1x, F11r, Fbxo15, Fgf4, Ftl1-ps2,
Ggta1, Gh, Gjb3, Gldc, Glrx3, Gm10221, Gm10709, Gm15772, Gm20362, Gm7367, Gm7426, Grk6, Gsta4, Gstt2, Gtf2f2, H2ac6, H2az2, H3c2, Hat1, Hint1, Hk1, Hmgb2, Hmgn1, Hnrnpm, Hsp90aa1,
Hsp90ab1, Hspa9, Itm2a, Itm2b, Mpp1, Klf5, Krt18, Krt8, Laptm5, Ldhb, Lsm4, Ltb4r1, Ltbp4, Maf1, Mafk, Marchf5, Mrpl23, Mrps18b, Mrps24, Msh2, Mt1, Mt2, Mybl2, Ndufa11, Ndufa2,
Ndufa7, Ndufb2, Ndufb6, Ndufb8, Ndufc1, Ndufs5, Ndufs6, Nop10, Nr0b1, Nucleolin, Id3, Park7, Pcbd2, Pdha1, Pdk1, Phc1, Phgdh, Phldb2, Pip5k1c, Pkm, Pmm1, Pnrc2, Podxl, Ppia, Prdx1,
Prim1, Psmb6, Lars1, Rabac1, Rack1, Recql5, Rpl10a, Rpl12-ps1, Rpl13, Rpl13a, Rpl19, Rpl28, Rpl34, Rpl36, Rpl37, Rpl41, Rpl5, Rpl6, Rpl7a, Rpl8, Rplp0, Rplp1, Rps10, Rps12, Rps16-ps2,
Rps18-ps6, Rps19, Rps2, Rps23, Rps24, Rps26, Rps27a, Rps27rt, Rps28, Rps3, Rps3a1, Rps4x, Rps6, Rps7, Rpsa-ps10, S100a10, Sars1, Selenoh, Sf3b5, Sf3b6, Sinhcaf, Slc7a7, Snhg1, Snrnp25, Snrpc,
Snrpd2, Snrpg, Snu13, Sod1, Sox11, Sprr1b, Sprr2e, Sprr2i, Srsf5, Stmn1, Sugt1, Syngr1, Syt8, Timm13, Tmem223, Tmsb10, Tpt1, Trim28, Trir, Tsc22d1, Tspan4, Tuba1a, Tuba1b, Tuba1c, Ubb,
Uqcr10, Uqcr11, Uqcrq, Utf1, Vps28, Xpo7, Ybx1, Yipf4, Zfp42, Zfp982, Zmat3, Znrf4

Gene set: Srf homozygous Srf mutant 81 (constitutive Srf treatment) mouse GSE1948 sample 1399
Study: GSE1948
